primaquine-3279
Homo sapiens, Harmonizome dataset CMAP Signatures of Differentially Expressed Genes for Small Molecules

Set type: small molecule perturbation
Association: gene-small molecule associations by differential expression of gene following small molecule perturbation
Measurement: gene expression by microarray

Increased expression (99):
FOSL2, CCN2, BICDL1, IL5RA, GADD45G, UPP1, PIP5K1A, INO80D, ASPH, RPS4Y1, CDKN1A, TGFB2, HBEGF, PLK3, ZYX, NPM3, BHLHE40, FHL1, MTA1, DOK1, FKBP10, VLDLR, TIPARP, HMOX1, PBX2,
AMPD3, DNAJB9, SMAD3, PSMB1, H1-10, SIRT6, SSBP1, SLC35E2A, KLF6, IRS2, AKR1C1, FLT4, LRFN4, OSGIN1, CCN1, IRF2BP1, RND1, SRSF7, AEN, CYP1A1, TNFAIP3, KLF4, RGS20, SLC7A11, DNMBP,
AP1S1, RPL5, C1orf54, FOSL1, VIPR1, NEDD9, CCDC85C, TXNRD1, SPTLC3, CYP1B1, PPP1R15A, PLAU, EPM2A, DDIT3, KAT6A, MYL6, AHNAK2, DMWD, ST3GAL1, CHAC1, DUSP10, EDN1, SEMA3B, H4C3, TCP10L3,
AKR1C2, NACA, VIPR2, ATF3, CDR2L, GABBR2, KCNH2, GADD45A, NCF4, JUN, EGR1, BIN1, LRRC15, TAF1C, VAMP2, FAS, LIF, PMAIP1, FH, DUSP1, HSPA6, BLZF1, MAFF, MAFG

Decreased expression (96):
ADAM15 ANKFY1 ANKRD36B ARID3B ASAP1-IT1 ASB8 ATG16L1 ATP11B BCL11B BCORL1 BMP4 C1orf56 C2orf68 CASD1 CCDC15 CCDC6 CCZ1B CERT1 CHRM3 CPAP CRYBG3 DCAF16 DENND4C DYNC2H1 DZANK1
EGR3 EIF2S3 EML4 EXOC5 FBXW12 FZD3 GATC GHR GINS4 GPR19 GPRASP3 GTF2H3 GTF2I GUSBP3 H2AC14 H2BC8 H4C6 HELLS HIRA HTR1E IL4R INCENP IRAK4 ITGA2 ITPKB
KDM5C KLHL27 LIN37 LOC100287590 LOC202181 LOC730101 MAPKBP1 MED18 METTL16 MGC12488 MPHOSPH8 MTMR11 MTNAP1 MTRF1 NAIP NPY1R PCF11 RGS17 RNF19A RNFT1 RPL13P5 RWDD2A SCAI SERTAD3 SIX1
SLC17A5 SLC4A8 SMG1 STAG3L1 STAG3L4 SUZ12P1 TDRD1 TIMM50 TIPRL TPCN1 TRMT2B TRPV1 VASH2 XPNPEP3 XRCC2 ZDHHC13 ZNF160 ZNF430 ZNF587 ZNF652 ZNF721
